Set: BRD-K74096348
Species: Homo sapiens
Database: Harmonizome dataset LINCS L1000 CMAP Chemical Perturbation Consensus Signatures
Set type: small molecule perturbation
Association: gene-small molecule associations by differential expression of gene following small molecule perturbation
Measurement: gene expression by L1000 assay

Increased expression (235):
ITGA8, MAP3K20, KCNH2, UBAC1, CERT1, FOXF1, GYPE, GSTK1, ECI1, NTHL1, LINC00474, TRPM3, WSCD2, NMBR, TGM4, ITGA2, PTPRT, CDK6, ACTC1, PIP, ICAM4, ZKSCAN8, RCAN2, ARMCX4, BCKDHA,
WWOX, CLCA2, KYAT1, DCAF16, TMCC1, RIC3, FRY, NRCAM, TRMT112, SLC2A9, LRRC37A4P, CBLN1, MYF5, CARD9, TAS2R3, TFR2, STUB1, GABRG3, SLC17A3, FGF14, IFNA7, MYL4, LOC730101, ZNF750, GNAT2,
MAP7D3, GGT1, MICAL1, DDX41, SAMSN1, SSX2IP, LONP1, UGT2B28, MYOG, MYBPC1, ASB13, CLASP1, GSE1, WDR18, ADGRE2, CYP2R1, ITGA1, EDEM3, CAPN6, PDE5A, PYCARD, GGTLC1, ATF7, TP63, PTPN1,
C5, RPA4, ATP1B4, HGF, SHFL, NLGN1, RHBDL1, C2CD3, PSG9, CYP1A2, GPR63, NALF2, RTN2, FMO3, GPSM3, BHMT, PDPR, IFT88, NME3, MYOC, EXOSC5, DMD, PTPN7, NIPSNAP3B, GNPAT,
GYPA, TMEM120B, CD69, PRKG1, CCDC82, CELSR1, UNC93A, C1orf21, TNIK, LMO2, SNHG3, TIMM44, GPR31, OR10H3, SIRT4, STARD5, NEU3, CSTF2, AGTR1, FBN2, LDAF1, USP10, RPH3A, FMO5, FAM193B,
HTRA1, FOXN2, KEL, DENND4A, SCD5, KXD1, CCDC28B, ART4, E2F4, CCND2, TSR3, OR5I1, AMMECR1, LRTM1, SLC2A2, MDM4, CYP2A6, CD53, DPF3, RHOBTB3, IL19, IRAK3, CFHR2, NCOA2, AMPD3,
RFXANK, GFI1B, RGS5, CLIC2, LATS1, IKBKE, OXLD1, ITGB1BP2, DELE1, FCAR, ELMO3, SPAG6, NOP53, MRPL4, HCRT, CASQ2, HTN3, NUFIP1, TTPA, PRUNE2, OTUB1, ITIH3, TNIP2, ADAM30, ABCB11,
COL4A3, ENTPD1, PEF1, GNL3L, TP53BP2, RAB26, FOXE1, LCP2, ABCA1, HRH3, DBP, HTN1, CD63, CYSLTR1, OGT, POLR1HASP, S100A7, TTLL4, TBC1D8B, CBX5, XAF1, KSR1, RRAGB, ARHGDIB, JUP,
F10, PSMC5, ALDH3B2, FHIT, S100A9, DDX49, F2RL2, HTR1F, SDAD1, SLC39A2, P2RX7, PIH1D1, NRXN1, TES, TMCO6, TRADD, AZGP1, GSTCD, ZBTB24, ABLIM3, ICAM1, ALPK3, GRIK1, PRR5, AICDA,
LGI1, RARB, ZMYND8, ATP2A3, DCAF13, HAO1, MSRB2, WSB1, SLC2A10, NTRK1

Decreased expression (199):
USP1, PANK2, KLF10, RDH11, KDELR2, PLIN1, FAM111A, NOP56, MAPK1IP1L, BEX3, HOXD9, C5orf22, MICA, VAPB, ZC3H14, ULBP2, KLK11, CTDSP2, KLHL25, PIP4K2C, ABHD4, COMP, NKX2-5, DNAJB12, HOXD10,
ZMPSTE24, TAB2, SPAG1, MNS1, NRBF2, HOXD11, RPS26, CLASRP, ZNF419, IDH3A, HECA, TMEM127, TSPAN8, BUD23, GYG2, CYTH3, PNMA1, TBL2, ZNF266, SEC11A, MEPE, CCT5, VPS4B, AURKC, USP33,
APOL2, PPM1A, SUCO, CASP7, TWIST1, TMCO1, NAP1L1, CIDEC, MOB1A, PIP5K1A, AKAP7, TOX4, ALOX12, CYP51A1, SMOX, GPRC5C, RNF144A, RASAL2, TGFBR3, SNAPC1, EBNA1BP2, GFOD3P, SNX11, ATP5F1E, UNC45A,
ZDHHC7, RPL39L, SYNE2, DEDD, MMD, RAB5A, KDM4A, AKIRIN1, PALS1, PCDHGA9, ZSCAN16, HNRNPDL, NPTN, ATP6V1A, BCL10, FIP1L1, NCK2, MICB, S100A3, RAP1B, KIF2A, PUS3, PPM1D, NR3C1, RAB2A,
ADI1, FOXO1, PPP1CC, SEPTIN10, SNED1, GDAP1L1, EFNB3, CORO1C, GCH1, H2BC12, TJP1, LEF1, GOLM1, AQP7, ZNF16, NFYC, ADIPOQ, CCN2, ADGRB1, DUSP14, GOLGA7, ODC1, HACD2, COL11A1, MT1M,
EPS8, DLGAP1, ASCC1, KHDRBS1, GAL3ST4, HSD17B7, UBN1, TMSB10, PPP2R3C, RAE1, EMP1, POLR2D, XPO1, ELOVL1, ZNF592, PPP1R1A, AFG2B, FAM171A1, LPIN2, GTF2E1, SPAG16, PLEKHG3, TUBB2B, AACS, TUBA3D,
MYO5C, ZNF430, UBE2C, CCNA2, SNW1, ITCH, PDGFB, OAZ2, CHAF1B, MAFK, SCUBE2, GPX3, EIF4A3, DDRGK1, PRND, ZNF134, PIGH, QKI, TSPAN3, KCNK1, TFG, PRKD1, ZNF768, TOB1, DNTT,
SFPQ, AVPI1, LIF, MAVS, CCT6A, MTCH2, RMND5A, RNF138, H2BC21, LAMB1, SMC4, FKBP14, SLCO5A1, CEP76, PRELP, OSBPL2, IRS1, CIDEA, ACBD3, COPS8, ING1, FOXJ3, ARL4A, SLC19A2
